LJP008 A549 24H-AZ20-10
Homo sapiens, Enrichr library LINCS L1000 Chem Pert

Set type: genes differentially expressed after treatment with a drug or compound
Resource: https://clue.io/

Up-regulated or higher (114):
ATP9A, XPC, RPS27L, AHNAK2, LAMB3, H2BC12, ORAI3, OPTN, SMAD3, ABCC3, ATF3, PMAIP1, NPEPL1, PNRC1, ITGA3, GRN, SPATA20, PERP, PBXIP1, DUSP6, RALGDS, NPDC1, NEAT1, IRS2, CCNG2,
RBKS, ZMAT3, GAA, FOSB, P4HTM, LRP10, PPL, TPP1, SERPINB1, TRIM22, MAFF, ANXA4, FOSL2, WDR45, LAMC2, H2BC5, TRAPPC6A, LGALS8, LGALS3, AREG, AMOTL2, AMIGO2, CLU, GADD45B, SEMA3C,
FHL2, IRS1, CAMLG, LGALS3BP, VEGFC, NT5E, JUN, PRAF2, GADD45A, DUSP1, GOLGA8H, NBR1, IER5, MVP, DDB2, HLA-C, ITGB4, HDAC6, AHNAK, INPP1, CDKN1A, MTSS1, IGBP1, EPAS1, YPEL5,
SNCA, CD55, GALC, DNAJB2, DUSP4, ETHE1, POLD4, KRT7, TIMP1, F13A1, GSDME, SQOR, PSMB8, IDS, SAT1, SERPINE1, MYOF, NR4A2, MET, GLS, GSN, TP53I3, CD44, H2AC6, ABCA2,
LDLR, MAF, KRT17, HLA-E, PLXNB2, COL7A1, TNFRSF10B, PDGFA, PDGFC, GAS6, FDXR, EGFR, FLNA, FOXO4

Down-regulated or lower (98):
- NCAPG (non-SMC condensin I complex subunit G)
- TFF3 (trefoil factor 3)
- CDC7 (cell division cycle 7)
- TK1 (thymidine kinase 1)
- FKBP14 (FKBP prolyl isomerase 14)
- DLGAP5 (DLG associated protein 5)
- POLR3K (RNA polymerase III subunit K)
- RFC5 (replication factor C subunit 5)
- BIRC5 (baculoviral IAP repeat containing 5)
- BUB1 (BUB1 mitotic checkpoint serine/threonine kinase)
- GINS3 (GINS complex subunit 3)
- MCM4 (minichromosome maintenance complex component 4)
- MTERF3 (mitochondrial transcription termination factor 3)
- ORC6 (origin recognition complex subunit 6)
- TIMELESS (timeless circadian regulator)
- COL3A1 (collagen type III alpha 1 chain)
- GINS2 (GINS complex subunit 2)
- RAD54B (RAD54 homolog B)
- SCGB1D2 (secretoglobin family 1D member 2)
- CXCL1 (C-X-C motif chemokine ligand 1)
- SEPHS1 (selenophosphate synthetase 1)
- RFC3 (replication factor C subunit 3)
- VRK1 (VRK serine/threonine kinase 1)
- ATAD2 (ATPase family AAA domain containing 2)
- SIVA1 (SIVA1 apoptosis inducing factor)
- CENPU (centromere protein U)
- PRIM1 (DNA primase subunit 1)
- TFDP1 (transcription factor Dp-1)
- PHGDH (phosphoglycerate dehydrogenase)
- MYCBP (MYC binding protein)
- CDK1 (cyclin dependent kinase 1)
- POLE2 (DNA polymerase epsilon 2, accessory subunit)
- CXCL14 (C-X-C motif chemokine ligand 14)
- LYN (LYN proto-oncogene, Src family tyrosine kinase)
- VAV3 (vav guanine nucleotide exchange factor 3)
- ADD3 (adducin 3)
- SRSF3 (serine and arginine rich splicing factor 3)
- LMNB1 (lamin B1)
- FEN1 (flap structure-specific endonuclease 1)
- HAT1 (histone acetyltransferase 1)
- H4C3 (H4 clustered histone 3)
- EDNRB (endothelin receptor type B)
- SPC25 (SPC25 component of NDC80 kinetochore complex)
- AURKB (aurora kinase B)
- GINS1 (GINS complex subunit 1)
- NR2F2 (nuclear receptor subfamily 2 group F member 2)
- PDGFRA (platelet derived growth factor receptor alpha)
- CENPN (centromere protein N)
- RAD51 (RAD51 recombinase)
- EIF4EBP1 (eukaryotic translation initiation factor 4E binding protein 1)
- MCM3 (minichromosome maintenance complex component 3)
- RRM2 (ribonucleotide reductase regulatory subunit M2)
- DSCC1 (DNA replication and sister chromatid cohesion 1)
- ESR1 (estrogen receptor 1)
- USP1 (ubiquitin specific peptidase 1)
- MCM6 (minichromosome maintenance complex component 6)
- EXO1 (exonuclease 1)
- TMPO (thymopoietin)
- RFC2 (replication factor C subunit 2)
- BRCA1 (BRCA1 DNA repair associated)
- MCAM (melanoma cell adhesion molecule)
- SHCBP1 (SHC binding and spindle associated 1)
- EMP2 (epithelial membrane protein 2)
- OAT (ornithine aminotransferase)
- STEAP1 (STEAP family member 1)
- MYBL2 (MYB proto-oncogene like 2)
- CDC25A (cell division cycle 25A)
- DTL (denticleless E3 ubiquitin protein ligase adapter)
- FANCI (FA complementation group I)
- MAD2L1 (mitotic arrest deficient 2 like 1)
- HSPA14 (heat shock protein family A (Hsp70) member 14)
- NAT1 (N-acetyltransferase 1)
- MFAP4 (microfibril associated protein 4)
- LEF1 (lymphoid enhancer binding factor 1)
- GAL (galanin and GMAP prepropeptide)
- CDC6 (cell division cycle 6)
- GREM1 (gremlin 1, DAN family BMP antagonist)
- LTF (lactotransferrin)
- ZWINT (ZW10 interacting kinetochore protein)
- NREP (neuronal regeneration related protein)
- EIF5A (eukaryotic translation initiation factor 5A)
- S100P (S100 calcium binding protein P)
- PSAT1 (phosphoserine aminotransferase 1)
- RMI1 (RecQ mediated genome instability 1)
- PDSS1 (decaprenyl diphosphate synthase subunit 1)
- PBK (PDZ binding kinase)
- TRIP13 (thyroid hormone receptor interactor 13)
- RFC4 (replication factor C subunit 4)
- PCOLCE2 (procollagen C-endopeptidase enhancer 2)
- CCNA2 (cyclin A2)
- KIF18B (kinesin family member 18B)
- LSM3 (LSM3 homolog, U6 small nuclear RNA and mRNA degradation associated)
- MCM10 (minichromosome maintenance 10 replication initiation factor)
- DHFR (dihydrofolate reductase)
- DBF4 (DBF4-CDC7 kinase regulatory subunit)
- SKP2 (S-phase kinase associated protein 2)
- ZWILCH (zwilch kinetochore protein)
- OIP5 (Opa interacting protein 5)
